Gene list: LJP006 A375 24H-OSI-027-1.11
Species: Homo sapiens
Database: Enrichr library LINCS L1000 Chem Pert
Set type: genes differentially expressed after treatment with a drug or compound
Resource: https://clue.io/

Up-regulated or higher (63):
CCNB1IP1 CHRDL1 CTSK YBX3 CHGB NET1 RGS10 STAT1 KDM5D MAFF PLAU GPER1 HMGA2 PRAME MFAP5 ZNF277 MZT2B GOLGA8H FBN2 RPL36 ARMCX1 TSPAN4 SNHG32 NT5E SAT1
EIF3M IFI6 IGBP1 ITIH5 HLA-DRA THBD STX1A ERCC1 RHOV DDX3Y RUFY2 ANK2 AHNAK2 STUB1 LTBP4 MAN1A1 SNCA RAB2A CLEC3B NOP53 ARMCX2 NPDC1 RGS5 ISG20 CD55
EFHC1 CRIP1 VCAN LRRFIP1 OSBPL1A SRPX TP53 PTPRO LETMD1 CXCL14 STX7 HDAC9 MZT2A

Down-regulated or lower (41):
ACAT2 ADI1 AK4 ALDOC AQP3 BCAT1 C1R C6orf62 CALR CCND3 CCNE2 CDC25A CDC42 CEACAM5 CFI DDIT4 DHCR24 DHRS2 EIF5A FGFR3 GMNN HSPA1A LPL MLLT11 MMP12
NKX3-1 PGK1 PKIA PXDN REEP1 RGS2 SFN SLC16A3 TARP TF TMPRSS2 TRIB2 TRIM16 TSPAN13 TUBG1 WNT5A
